Gene set: KD-025
Species: Homo sapiens
Database: Enrichr library LINCS L1000 Chem Pert Consensus Sigs
Set type: genes differentially expressed after treatment with a drug or compound
Resource: https://maayanlab.cloud/sigcom-lincs/#/Download

Up-regulated or higher (247):
HAL KRT1 CDH5 ARAP2 CAP2 POU4F1 SEMA3B C1QA VWF FCGR3B IRF7 GTF3A IFIT2 KRT2 ABCC5 NOVA1 RSAD2 NR3C1 FCGBP PLXNC1 LOX C1GALT1 PMP2 QDPR RHOF
RPL36 PDE10A ARL4A SYBU VCAM1 GPSM3 HSPD1 PAX5 UGCG EIF3F NEFM SLC2A3 CFD HBB PRUNE2 CYP4F3 FXYD5 EXOC5 MRPS16 L1CAM TGFBR2 IFRD2 PLK2 SUMO3 INA
SLC25A5 CTSW ASAP2 PFKFB3 AGTR1 PLP1 MUC5AC FABP5 IFI27 TFF1 STC2 C1QB RUNX3 TIMM9 MPDZ TFF3 CX3CL1 NEBL MLPH PSMB8 MID1IP1 KRT14 KDM3A LSM5 UBA6
PAX6 CXCL2 RGS5 SERPINB5 NGRN ANXA3 GPC3 CAPN3 IFI44 SPATS2L SRPX ZNF91 SPTBN1 INHBB OXA1L CX3CR1 PTGES BBOX1 JAK1 CALB1 CXCL8 RPP38 SNAP25 ELMO1 BMP7
BCL3 OAS2 UCHL1 MLLT11 OAS1 BCAR3 OAS3 TAC1 TSPAN8 NAV3 TBCB TCN1 SLPI PSAT1 TOX ADAMTS5 F3 ARG1 FLG CXCL14 TAOK3 BCAT1 IGF1R APOD SLC7A1
BMP2 SELE SUV39H1 RPL14 FAM107A PSIP1 SOX9 LCE2B PTGER4 C2CD5 MX1 SORL1 CA6 FXYD3 CHST15 FUT8 DCLK1 HERC5 ITGA6 MFAP5 ISG20 PLEKHA5 HSPB8 CD93 FOLR1
MET MYLK TRIM29 ASS1 GALNT6 GPM6B CXCL3 LAMA3 COLEC12 RUNX1 PLPP2 ARHGEF10 LRRN3 NAV2 RELN NRN1 CXCL5 AIM2 ETNPPL ITGB1BP1 IDE ANK2 S100A2 TRAF5 SPARCL1
AUTS2 PTHLH RRM2 S100P SV2C MGLL CALML5 SLC7A11 ISG15 STAB1 SLC6A14 RGS3 ERG HEATR1 IFIT3 HSPA8 HEY1 DST IFIT1 CXCL1 TCL1A NTRK2 SLC25A13 ANO1 HMGA1
ACTG2 PIP BIK STMN2 PTPRZ1 MME PBK EDNRB TUBB2B LAPTM5 CCT5 IFIT5 ANOS1 SLC12A2 TMEM176A ATP8A1 PI3 POLR2I SYNM TPBG ACKR3 USP18 HAS2 CANX IL6
NMI SAMD4A SCP2 TNC MARCKS MCAM NRCAM ARMCX6 DIPK1A QKI IGF2BP3 CSRP2 WASHC4 TYRP1 NUSAP1 IFI44L F2RL1 OASL PPT1 PNMA2 KDM5D BACH2

Down-regulated or lower (242):
PRAME DYNLT1 IFT57 C4BPA RAD23B CCL20 MAGEA6 RGS2 MAGEA3 MAGEB2 BSG ACSL5 FGFR3 PDCD4 FUCA1 CLCA4 ACP5 CWH43 TPSAB1 DSC2 GPX3 PPP1R3C AGL APOBEC3G SFTPC
KRT13 SNX1 TNFAIP3 CXCL13 MMP1 NUPR1 MSMB TIMP1 TF ERAP2 ATP6V1D CHI3L1 APLP2 RHOBTB3 XYLT1 NOTCH2 TOB1 ADAMTS1 BTG2 HTRA1 SLC3A1 CCR2 SLC6A8 TMEM158 CREB3L2
ST6GAL1 GSTT1 HERPUD1 CKB PLPP3 TBX3 TMT1A COQ8A SHROOM2 PRKAR2B SPTSSA MPP1 ID2 DHRS2 TPSB2 GPATCH8 GBP2 ID1 ACSM3 SQLE FADS1 MYB ATP2B4 ADGRE5 ESPL1
MERTK SPP1 TSPYL5 PCK1 FADS2 ATP10D CLIC3 CES1 PRKCZ ALDOA KRT19 CEP70 C7 DLST BEX4 STEAP1 TRHDE GATA2 SDC2 FN1 DUSP5 E2F2 TSPAN5 CARHSP1 EREG
PRDX2 IL1R1 SERPINB6 SLC26A2 SPAG4 SAT1 TMPRSS2 CDC42 SGK1 EDRF1 UGDH PLA2G2A PBX1 MDFIC CPM DNM1L EMX2 DLK1 ABHD6 STAP2 RAB11FIP2 NHERF1 ID4 AREG IPO13
ANXA2 CRYBG1 ACAT2 MGP PAPSS1 GTPBP8 TXNDC9 RCAN2 TUBA1A EPHX1 P3H2 YME1L1 ISYNA1 HPRT1 EPS8 DNAJA3 SSBP2 INAVA ADD3 SCD CAPG IMPA2 TOP1 MPZL2 NT5E
SREBF1 LAMB1 TIMP3 KRT8 PDGFRA LTA4H SEC31A PITPNC1 EIF5A TDRD12 GRHL2 EMP3 G6PD SLC30A1 PTK7 PEG3 SCGB1A1 CPA3 SLC5A6 NBL1 ALDH1A2 COMMD8 CHST2 CDS1 SLC27A2
RBP1 TLR4 BDH2 ADH5 SERPINE2 HEBP2 PLIN2 SERPINF1 CD9 ARG2 LXN APOH CITED2 PTGIS SFTPD PALLD EXOSC4 HIRA TFPI2 PHACTR2 NDN TCEAL9 NUP85 HECA SLC38A1
HLA-DQB1 SCPEP1 PSRC1 SFRP1 STAR DSP HSD11B1 CHST12 MAP7 SLC47A1 LGALS3 RAB25 CFI LGALS1 METAP1 AKAP7 NPR3 TSC22D1 CAST BPIFA1 GNAI1 SELENOP FAM117A PLOD2 VCAN
MAGEA12 LGALS2 TRIP12 OBSL1 SFTPA2 EPN2 RIPK4 CD1E GZMB KRT18 LPXN ISLR HLA-DQA1 TXNIP ALDH3A2 RPL39L THBS2
